# Oleic acid_SNU-1

Organism: Homo sapiens
Source: Harmonizome dataset Tahoe Therapeutics Tahoe 100M Perturbation Atlas
Set type: drug perturbation
Association: gene-drug perturbation associations by differential expression of gene following drug perturbation
Measurement: gene expression by RNA-seq

Oleic acid perturbation in SNU-1 cell line (Tahoe Therapeutics)

Increased expression (100):
- SOX6 (SRY-box transcription factor 6)
- PDGFC (platelet derived growth factor C)
- HDAC9 (histone deacetylase 9)
- NFAT5 (nuclear factor of activated T cells 5)
- TJP1 (tight junction protein 1)
- SSBP2 (single stranded DNA binding protein 2)
- BMP2K (BMP2 inducible kinase)
- PDE4B (phosphodiesterase 4B)
- ZEB1 (zinc finger E-box binding homeobox 1)
- CITED2 (Cbp/p300 interacting transactivator with ED-rich tail 2)
- ECT2 (epithelial cell transforming 2)
- CRIM1 (cysteine rich transmembrane BMP regulator 1)
- EEF2 (eukaryotic translation elongation factor 2)
- SPATS2L (spermatogenesis associated serine rich 2 like)
- QKI (QKI, KH domain containing RNA binding)
- GCNT1 (glucosaminyl (N-acetyl) transferase 1)
- EML4 (EMAP like 4)
- MYO5C (myosin VC)
- SYNE2 (spectrin repeat containing nuclear envelope protein 2)
- DPYD (dihydropyrimidine dehydrogenase)
- NCKAP1 (NCK associated protein 1)
- CDC73 (cell division cycle 73)
- NUP58 (nucleoporin 58)
- GLI3 (GLI family zinc finger 3)
- TGFBR3 (transforming growth factor beta receptor 3)
- EVI5 (ecotropic viral integration site 5)
- HELZ (helicase with zinc finger)
- USP47 (ubiquitin specific peptidase 47)
- ANXA1 (annexin A1)
- ERO1A (endoplasmic reticulum oxidoreductase 1 alpha)
- MKI67 (marker of proliferation Ki-67)
- RNF145 (ring finger protein 145)
- MACROD2 (mono-ADP ribosylhydrolase 2)
- TOP2A (DNA topoisomerase II alpha)
- MINDY2 (MINDY lysine 48 deubiquitinase 2)
- GSPT1 (G1 to S phase transition 1)
- RBPJ (recombination signal binding protein for immunoglobulin kappa J region)
- DHFR (dihydrofolate reductase)
- CCNL1 (cyclin L1)
- PRELID2 (PRELI domain containing 2)
- ITCH (itchy E3 ubiquitin protein ligase)
- FBLN2 (fibulin 2)
- DIAPH3 (diaphanous related formin 3)
- ZBTB38 (zinc finger and BTB domain containing 38)
- TOB1 (transducer of ERBB2, 1)
- ZNF608 (zinc finger protein 608)
- FAT1 (FAT atypical cadherin 1)
- SEPTIN11 (septin 11)
- SPTAN1 (spectrin alpha, non-erythrocytic 1)
- ADAM10 (ADAM metallopeptidase domain 10)
- NFKB1 (nuclear factor kappa B subunit 1)
- USP14 (ubiquitin specific peptidase 14)
- TMEM65 (transmembrane protein 65)
- LNPEP (leucyl and cystinyl aminopeptidase)
- CNOT1 (CCR4-NOT transcription complex subunit 1)
- LOC112694756 (uncharaterized LOC112694756)
- ZFR (zinc finger RNA binding protein)
- ARIH1 (ariadne RBR E3 ubiquitin protein ligase 1)
- YAP1 (Yes1 associated transcriptional regulator)
- ZCCHC8 (zinc finger CCHC-type containing 8)
- USP24 (ubiquitin specific peptidase 24)
- GLS2 (glutaminase 2)
- NCAPD2 (non-SMC condensin I complex subunit D2)
- MBNL2 (muscleblind like splicing regulator 2)
- UBA6 (ubiquitin like modifier activating enzyme 6)
- TSC22D1 (TSC22 domain family member 1)
- CNOT6L (CCR4-NOT transcription complex subunit 6 like)
- ZNF292 (zinc finger protein 292)
- FXR1 (FMR1 autosomal homolog 1)
- ARID1A (AT-rich interaction domain 1A)
- MEF2A (myocyte enhancer factor 2A)
- TPX2 (TPX2 microtubule nucleation factor)
- DYRK1A (dual specificity tyrosine phosphorylation regulated kinase 1A)
- LPP (LIM domain containing preferred translocation partner in lipoma)
- WDR33 (WD repeat domain 33)
- LONRF2 (LON peptidase N-terminal domain and ring finger 2)
- NAV2 (neuron navigator 2)
- PKP4 (plakophilin 4)
- KIF5C (kinesin family member 5C)
- SMAD6 (SMAD family member 6)
- SFTPA2 (surfactant protein A2)
- MAP3K14 (mitogen-activated protein kinase kinase kinase 14)
- EXOC4 (exocyst complex component 4)
- EPC2 (enhancer of polycomb 2)
- TNFRSF11B (TNF receptor superfamily member 11b)
- NAMPT (nicotinamide phosphoribosyltransferase)
- KDM6A (lysine demethylase 6A)
- SPTBN1 (spectrin beta, non-erythrocytic 1)
- COPA (coat protein complex I subunit alpha)
- PCGF5 (polycomb group ring finger 5)
- TBC1D5 (TBC1 domain family member 5)
- PLK2 (polo like kinase 2)
- KPNA4 (karyopherin subunit alpha 4)
- RAB27B (RAB27B, member RAS oncogene family)
- MDM2 (MDM2 proto-oncogene)
- ARID2 (AT-rich interaction domain 2)
- VPS13B (vacuolar protein sorting 13 homolog B)
- TRIOBP (TRIO and F-actin binding protein)
- TXNIP (thioredoxin interacting protein)
- H1-4 (H1.4 linker histone, cluster member)

Decreased expression (100):
- PTMA (prothymosin alpha)
- GAPDH (glyceraldehyde-3-phosphate dehydrogenase)
- TPT1 (tumor protein, translationally-controlled 1)
- RPS6 (ribosomal protein S6)
- RPL35A (ribosomal protein L35a)
- RPS8 (ribosomal protein S8)
- RPS27A (ribosomal protein S27a)
- RPL31 (ribosomal protein L31)
- RPL37A (ribosomal protein L37a)
- RPLP1 (ribosomal protein lateral stalk subunit P1)
- RPS3 (ribosomal protein S3)
- RPL26 (ribosomal protein L26)
- RPL23 (ribosomal protein L23)
- RPS13 (ribosomal protein S13)
- HSPA5 (heat shock protein family A (Hsp70) member 5)
- RPS23 (ribosomal protein S23)
- S100A6 (S100 calcium binding protein A6)
- RPL34 (ribosomal protein L34)
- RPL9 (ribosomal protein L9)
- SCD (stearoyl-CoA desaturase)
- RPS25 (ribosomal protein S25)
- RPLP2 (ribosomal protein lateral stalk subunit P2)
- ACTG1 (actin gamma 1)
- UBC (ubiquitin C)
- EIF1 (eukaryotic translation initiation factor 1)
- RPS12 (ribosomal protein S12)
- RPL19 (ribosomal protein L19)
- RPL11 (ribosomal protein L11)
- RPS19 (ribosomal protein S19)
- RPS29 (ribosomal protein S29)
- S100A9 (S100 calcium binding protein A9)
- PKM (pyruvate kinase M1/2)
- RPL36 (ribosomal protein L36)
- RPL8 (ribosomal protein L8)
- HSP90B1 (heat shock protein 90 beta family member 1)
- RPS21 (ribosomal protein S21)
- RPS24 (ribosomal protein S24)
- NAP1L1 (nucleosome assembly protein 1 like 1)
- MYL12B (myosin light chain 12B)
- ENO2 (enolase 2)
- RPL5 (ribosomal protein L5)
- RPL38 (ribosomal protein L38)
- TMSB10 (thymosin beta 10)
- RPL12 (ribosomal protein L12)
- RPL13A (ribosomal protein L13a)
- FLNB (filamin B)
- ENO1 (enolase 1)
- RPL7A (ribosomal protein L7a)
- AHNAK (AHNAK nucleoprotein)
- RPL30 (ribosomal protein L30)
- RPL37 (ribosomal protein L37)
- RPS27 (ribosomal protein S27)
- FTL (ferritin light chain)
- S100A10 (S100 calcium binding protein A10)
- RPS16 (ribosomal protein S16)
- HSPB1 (heat shock protein family B (small) member 1)
- WSB1 (WD repeat and SOCS box containing 1)
- HNRNPH1 (heterogeneous nuclear ribonucleoprotein H1)
- RPL32 (ribosomal protein L32)
- UQCRB (ubiquinol-cytochrome c reductase binding protein)
- RPS17 (ribosomal protein S17)
- CALM2 (calmodulin 2)
- RPL28 (ribosomal protein L28)
- ZMYND8 (zinc finger MYND-type containing 8)
- LDHA (lactate dehydrogenase A)
- RPL15 (ribosomal protein L15)
- YWHAB (tyrosine 3-monooxygenase/tryptophan 5-monooxygenase activation protein beta)
- B2M (beta-2-microglobulin)
- RPS5 (ribosomal protein S5)
- RPS15 (ribosomal protein S15)
- RPL36A (ribosomal protein L36a)
- ASPH (aspartate beta-hydroxylase)
- RPS10 (ribosomal protein S10)
- CCND1 (cyclin D1)
- HLA-B (major histocompatibility complex, class I, B)
- RPL27A (ribosomal protein L27a)
- RPS11 (ribosomal protein S11)
- RACK1 (receptor for activated C kinase 1)
- TM4SF1 (transmembrane 4 L six family member 1)
- MT2A (metallothionein 2A)
- VIM (vimentin)
- RPS14 (ribosomal protein S14)
- KPNB1 (karyopherin subunit beta 1)
- RPL10A (ribosomal protein L10a)
- RPL35 (ribosomal protein L35)
- RPLP0 (ribosomal protein lateral stalk subunit P0)
- IFITM3 (interferon induced transmembrane protein 3)
- EIF2S2 (eukaryotic translation initiation factor 2 subunit beta)
- RPL7 (ribosomal protein L7)
- EEF1D (eukaryotic translation elongation factor 1 delta)
- COX4I1 (cytochrome c oxidase subunit 4I1)
- GBE1 (1,4-alpha-glucan branching enzyme 1)
- IFI16 (interferon gamma inducible protein 16)
- ITGB1 (integrin subunit beta 1)
- ZFAND3 (zinc finger AN1-type containing 3)
- EIF4A1 (eukaryotic translation initiation factor 4A1)
- RTN4 (reticulon 4)
- BMP10 (bone morphogenetic protein 10)
- RPL18 (ribosomal protein L18)
- ATF4 (activating transcription factor 4)
